# CPC006 PC3 6H-valdecoxib-177.6

Organism: Homo sapiens
Source: Enrichr library LINCS L1000 Chem Pert
Set type: genes differentially expressed after treatment with a drug or compound
Resource: https://clue.io/

Up-regulated or higher (50):
FBXO24 SMYD3 PLCE1 CBLL1 BRCA2 CCND1 SLC27A3 PTK2B AASS H2BC8 FRMPD4 FLJ42627 APOC4 ADRA1A KIAA0753 CPD IDUA ANGEL2 CDC42EP1 CAPN10 MACIR BMP7 ALDOA PDGFRA IL16
PTN CDH3 CLEC1B NPHP4 NOSIP TBC1D1 ASS1 IFT122 ADH5 CAPZA2 ADCY2 FOXN3 CEP76 CA4 DYNC1LI2 CDC40 CDV3 PAX4 NR0B1 CCL25 C2CD5 NR0B2 ASGR2 NPY ITIH3

Down-regulated or lower (36):
ACRV1 ARTN ASGR1 ASMT BABAM2 BAHD1 CASP6 CD7 CDC14B CLDN7 COBLL1 CYSLTR2 DDX6 DLG3 DPP6 DRAM1 ENPP1 EPB41L1 FBXW4P1 FRMD8 GCNT3 GULP1 HTR3A LPGAT1 MAP2K2
MEIS3P1 MELK MRPL19 MTMR7 NBR1 NCR3 RFC5 RIGI RPN1 SRCAP VGLL4
